Organism: Homo sapiens
Source: Harmonizome dataset CM4AI KOLF21J CRISPRi Gene Perturbation Atlas
Set type: gene perturbation
Association: gene-gene perturbation associations by differential expression of gene A following perturbation of gene B
Measurement: gene expression by RNA-seq

Increased expression (237):
GABRA6, CLEC5A, TNFSF8, TCP11, SPRR2G, STMN4, KRT72, TRPC5OS, BMP5, MYO1A, FABP12, SMIM9, SSTR5, DIRAS3, GPR22, SLC39A5, GCSAM, OR13C3, GPR37L1, BDKRB1, SLC28A3, SPEM1, ASGR2, SPACA5, OR51I2,
SERPINC1, TNMD, AMDHD1, BPIFC, SPNS3, ADRA1B, LRRC38, MSLN, YIPF7, PASD1, PRDM8, SPI1, GPR33, ROPN1L, HRG, SOST, TPH1, NPR3, CD3G, IL10RA, SCRT1, RGS9BP, CCR4, SLC22A10, WEE2,
GSC, SIX2, UPK3A, SLC6A18, LY86, PTTG2, GZMM, LRIT3, CD79A, ANXA13, MAG, NXPE1, ZNF280A, TLR6, GGT5, NKX2-2, SOX1, SLC5A7, OR1I1, ADTRP, GSTM5, TMEM191B, ARMCX5-GPRASP2, WT1, TMEM100,
MUC5B, PAX6, TYRP1, MYBPC3, CLEC6A, MS4A4E, PI16, HTR5A, CABP4, WNT9B, MAGEA3, CNTN6, CSAG1, SLC22A8, OLIG1, CATSPERZ, MUCL1, FOXE3, WNT7B, IFITM5, GPR119, MUC13, RGCC, AIRE, KLK2,
C22orf42, POU2AF1, TBC1D10C, SLC6A17, GSTT4, TPSB2, FAM177B, SERINC4, SLC6A12, NPBWR1, APOC2, SAMD7, HK3, SERPINB3, DDI1, ADCY4, IL25, PPP1R27, CIMIP4, LRRN4, VMO1, EIF4E1B, EFCC1, LGALS13, KCNV1,
GARIN6, LOC128125822, SIGLEC15, SI, CDH17, SOSTDC1, H2BK1, LGALS12, KLK15, GARIN1A, GALNT15, POU3F2, NUTM2D, DBX2, FZD1, CD177, HCAR1, HSPB7, OR3A1, C8orf90, HBG1, GBP3, LAMP5, RERGL, GBP4,
FGF10, PLG, PHF24, ZNF534, DCAF12L2, PTGDR, CH25H, THTPA, RTL5, AQP7, KCNK4, CCL24, PALMD, SPATA31A1, TFAP2B, OR9A4, PCDHGB2, GP1BA, CCN5, CCN6, NECTIN4, DEFB107B, KCNA6, DEUP1, ZNF446,
LRRC32, CFAP54, COL12A1, KLHL12, PTBP2, AGA-DT, NRSN1, ATP13A2, NIT1, CSTF2, OBSL1, BCORL1, CAMK2A, ERICH6, RWDD4, TLCD2, MTSS2, SEC23A, RPUSD1, ZNF699, AS3MT, CCDC102A, CENPW, KIAA1671, KCNA2,
ASIC3, NEK7, LBHD1, VPS9D1, FMO2, SLC9C2, SCRT2, FGF13, DMRT1, CLNS1A, QPCTL, ENG, TRIM14, FAM168A, IFT22, INSIG2, RMP24, CGGBP1, TSPAN14, KLHL28, NOTCH2NLC, ZBED1, PPIH, SLC35E1, DNAJC11,
POLR3C, ATF7, RPL32, OPA3, BOC, LETMD1, EDEM3, HMGCS1, ANKDD1A, PHEX, PPP4R1, RTF1

Decreased expression (98):
C10orf105 PCDHGA7 AANAT TMEM236 SYCE3 PIH1D2 LRRC61 NANOS3 DOK7 COLEC10 HTR3E CCDC17 CCR6 ITPKA DCST1 ALDH3B1 PFN4 KCNA5 MEPE RAPSN VSTM1 TMEM255A VWA3A PTGER1 TM4SF1
SLC17A6 DYNLT5 CADM3 CBR3 BAIAP3 HARS2 CLPX PLK5 PTPRN TMEM115 ALG9 SMAD3 TAC1 LASP1NB UBTD1 ELMO3 ACTL6B LRPPRC SARDH AHNAK2 RSPH14 CCDC88A EGF POU2AF3 ATXN7L1
SECISBP2 EFNA1 CWC25 UHRF2 DENND6B ECE1 STOM BRDT VEGFD ACBD7 KCNG2 TICAM2 MAPK9 SNRPB KLHDC8B UBE2Q1 HIRIP3 NEIL3 ENTR1 BICC1 RALY SLC36A4 FBXO32 EZH1 NME5
RLN1 INPP1 MYOCD CHCHD1 TMED3 YLPM1 ANKRD24 PLEKHA8 SHANK2 AMDHD2 MPST MCRS1 TRDMT1 MGAT5B GLIPR1L1 F3 FILIP1 SCN8A SNAPC5 RIMS4 RREB1 KCNG1 GANC

Set: TEF
thyrotrophic embryonic factor. This gene encodes a member of the PAR (proline and acidic amino acid-rich) subfamily of basic region/leucine zipper (bZIP) transcription factors. It is expressed in a broad range of cells and tissues in adult animals, however, during embryonic development, TEF expression appears to be restricted to the developing anterior pituitary gland, coincident with the appearance of thyroid-stimulating hormone, beta (TSHB). Indeed, TEF can bind to, and transactivate the TSHB promoter. It shows homology (in the functional domains) with other members of the PAR-bZIP subfamily of transcription factors, which include albumin D box-binding protein (DBP), human hepatic leukemia factor (HLF) and chicken vitellogenin gene-binding protein (VBP); VBP is considered the chicken homologue of TEF. Different members of the subfamily can readily form heterodimers, and share DNA-binding, and transcriptional regulatory properties. Alternatively spliced transcript variants encoding different isoforms have been found for this gene. [provided by RefSeq, Jan 2012] (NCBI Entrez Gene Database, 7008)
